# AD-92-QZ55_1uM

Organism: Homo sapiens
Source: Harmonizome dataset NIBR DRUG-seq U2OS MoA Box Gene Expression Profiles
Set type: drug perturbation
Association: gene-drug perturbation associations by differential expression of gene following drug perturbation
Measurement: gene expression by RNA-seq

Dose=1uM, Tmc-353121 (Novartis, 11249932)

Increased expression (7):
- TIMM8B (translocase of inner mitochondrial membrane 8 homolog B)
- MYL6 (myosin light chain 6)
- TMSB10 (thymosin beta 10)
- BOLA2B (bolA family member 2B)
- C19orf33 (chromosome 19 open reading frame 33)
- RPL35 (ribosomal protein L35)
- RPS15 (ribosomal protein S15)

Link: https://pubchem.ncbi.nlm.nih.gov/compound/11249932
